Organism: Mus musculus
Source: Enrichr library HDSigDB Mouse 2021
Set type: gene signatures collected for Huntington's disease research
Resource: https://www.hdinhd.org/

Genes (1712):
Aacs, Abca1, Abcb10, Abcb7, Abcd2, Abcf2, Abhd5, Abi2, Abi3, Ablim3, Acadm, Acer3, Acot10, Actr10, Actr2, Actrt3, Acvr1c, Acvr2a, Ada, Adam17, Adamts18, Adamts6, Adcyap1r1, Add1, Adgrb2,
Adgrb3, Ado, Adra2c, Afap1, Agk, Ago1, Ago4, Agps, Akap12, Akr1a1, Alcam, Aldoa, Aldob, Alg2, Alg6, Alms1, Amfr, Amph, Anapc1, Anapc5, Angpt1, Ankdd1a, Ankrd10, Ankrd13a, Ankrd37,
Ankrd40, Ankrd44, Ankrd50, Ankrd61, Anks6, Ano3, Ano5, Anp32a, Ap3s1, Ap4s1, Apaf1, Apbb1ip, Apex2, Apmap, Apold1, Appbp2, Arf1, Arfgap1, Arfgap3, Arglu1, Arhgap25, Arhgap33, Arhgap44, Arhgef10l, Arhgef15,
Arhgef40, Arid1b, Arid4a, Arid4b, Arl13b, Arl15, Arl2bp, Arl6ip5, Armcx1, Armcx2, Armcx3, Armcx4, Arpc1a, Arpc1b, Arpc5, Arpp21, Arsb, Asb1, Ascc2, Ash2l, Asic2, Asl, Astn1, Asxl1, Asxl3,
Atad1, Atad2b, Atat1, Atcay, Ate1, Atf2, Atf4, Atoh8, Atp2b1, Atp6ap1, Atp6v0a1, Atp6v1a, Atp6v1b2, Atp6v1c1, Atp6v1e1, Atp6v1g1, Atp8b2, Atrx, Atxn10, Atxn7, Atxn7l3, Atxn7l3b, Avl9, B3galnt1, B3gat1,
B3gat2, B4galt6, Bach1, Bag2, Bag4, Barhl2, Baz2b, Bbip1, Bbx, Bcl10, Bcl2l13, Bcl9, Bcorl1, Bdh1, Bend6, Bex1, Bex3, Bex6, Bicd1, Bicral, Blcap, Blmh, Bloc1s4, Bmi1, Bmp5,
Bnip3l, Bpnt1, Braf, Brd3, Brd9, Brdt, Brinp1, Brinp2, Brinp3, Brpf3, Bsdc1, Btbd8, Btf3, Btg2, Bub3, C1d, C1qa, C1qb, C1qc, Cacna1b, Cacna1c, Cacna1d, Cacna1e, Cacna2d1, Cadm2,
Cadps2, Calb2, Cald1, Caly, Camk2d, Camk2n2, Camsap2, Capn1, Capn12, Capn5, Caprin2, Capza2, Carmil1, Cars2, Casd1, Cask, Casp3, Casp8ap2, Castor2, Cblb, Cbr1, Cbx2, Cbx3, Cbx4, Cbx8,
Cc2d1a, Cc2d2a, Ccdc112, Ccdc136, Ccdc149, Ccdc177, Ccdc71l, Ccdc82, Ccl3, Ccnd1, Ccnjl, Ccnl1, Cct2, Cct4, Cct6a, Cct8, Cd200, Cd22, Cd2ap, Cd47, Cd52, Cd53, Cd68, Cd70, Cd84,
Cd86, Cdc14b, Cdc16, Cdc27, Cdc42, Cdc42bpb, Cdc42bpg, Cdc45, Cdc5lrt1, Cdh15, Cdh20, Cdh7, Cdh8, Cdk5r1, Cdk5r2, Cdkl1, Cdkl2, Cdkl3, Cdkn1b, Cdkn2aip, Cdyl, Cdyl2, Cebpg, Celf2, Celf4,
Celf5, Cemip, Cenpf, Cep120, Cep135, Cep170, Cep350, Cep43, Cep97, Cers4, Cers5, Cetn3, Cggbp1, Cgn, Ch25h, Chchd7, Chd2, Chd3, Chd7, Chd9, Chic2, Chl1, Chm, Chmp2b, Chrna7,
Chtop, Chuk, Ciao1, Cibar1, Cidea, Cilk1, Cirsr, Cisd2, Cited2, Clcf1, Clcn3, Clcn5, Clec7a, Clic1, Clock, Clta, Cmpk2, Cmtr2, Cnep1r1, Cnot2, Cnot6, Cnot7, Cnrip1, Cntln, Cntn1,
Cntn6, Cntnap2, Cog7, Col12a1, Comp, Copb1, Copg2, Cops8, Coq7, Coro1a, Coro1c, Coro2a, Coro7, Cox16, Cox4i1, Cox6b1, Cpeb2, Cps1, Creb3, Crot, Crtc3, Cryl1, Csf2ra, Csmd1, Csmd2,
Csmd3, Csnk1d, Csnk1g3, Csnk2b, Cspg5, Csrnp1, Cst7, Cstf2, Cstf2t, Ctbp1, Ctbp2, Ctcf, Ctdp1, Ctnna2, Ctnnd2, Ctps2, Ctsl, Ctss, Cttnbp2nl, Ctu2, Cul4a, Cul5, Cwc15, Cwc25, Cxadr,
Cxcl16, Cybb, Cyth1, Cyth2, Cyth4, Dapk1, Daxx, Dcaf10, Dcaf12l1, Dcaf5, Dcaf6, Dcaf7, Dclk2, Dcp1a, Dcun1d3, Ddx17, Ddx46, Ddx50, Ddx52, Dek, Dennd1a, Dennd4a, Depp1, Dgkd, Dgke,
Dhrs1, Dhx15, Dhx32, Dhx36, Diablo, Dido1, Dip2c, Dis3, Dixdc1, Dlat, Dlg3, Dlgap1, Dmwd, Dmxl1, Dnajb12, Dnajb5, Dnajb6, Dnajc12, Dnajc6, Dnal1, Dock2, Dock3, Dop1a, Dpp10, Dr1,
Dsc2, Dsel, Dtx4, Dusp3, Dusp4, Dusp6, Dusp8, Dync1i1, Dync1i2, Dzip1, E2f2, E2f3, Ebf1, Ebf4, Edc3, Eea1, Eef1a1, Eef1b2, Efcab5, Egln1, Egr1, Ehbp1, Ei24, Eid1, Eid2,
Eif1, Eif1ax, Eif2ak4, Eif2s2, Eif3e, Eif3h, Eif3m, Eif4a2, Eif4a3l1, Eloc, Elovl2, Elp2, Elp5, Eml4, Ensa, Eny2, Epb41l4b, Epc1, Epc2, Epha3, Epha7, Ephb1, Eps8, Erbb4, Erc1,
Ergic3, Eri2, Esco1, Esf1, Etv4, Evl, Ewsr1, Exd2, Exo5, Exoc2, Exoc5, Exoc6, Exoc7, Extl2, Fabp7, Fahd2a, Fam110b, Fam117b, Fam120c, Fam135a, Fam13a, Fam149a, Fam163b, Fam171b, Fam174a,
Fam184b, Fam3a, Fam3c, Fam53c, Fam78b, Fam98b, Fancc, Fancg, Fancl, Far1, Fbl, Fbxl5, Fbxo10, Fbxo11, Fbxo21, Fbxo25, Fbxo3, Fbxo34, Fbxo42, Fbxo9, Fcgr2b, Fdxacb1, Fem1b, Fgf13, Fgf5,
Fis1, Fkbp14, Fkbp1a, Flcn, Flot1, Flot2, Flrt3, Flywch2, Fmc1, Fmr1, Fnbp4, Fndc3a, Focad, Fosb, Foxj3, Frg1, Frs2, Fry, Fsd1l, Fstl5, Fubp3, Fundc2, Fuom, Fxyd6, Fxyd7,
Fyn, Gabrg2, Galns, Galnt11, Galnt13, Galnt4, Gap43, Gapdhrt2, Gas1, Gcc2, Gdap1, Gdi1, Get1, Gga2, Gins2, Glis2, Glmn, Glyr1, Gmcl1, Gmeb1, Gna11, Gnai3, Gnb1, Gnb5, Gng10,
Gng12, Gng2, Gng3, Gng7, Gnl2, Golph3, Gpatch8, Gpd1l, Gphn, Gpkow, Gpm6a, Gpnmb, Gpr137c, Gpr155, Gpr158, Gpr21, Gpr22, Gpr45, Gpr85, Gprasp1, Gprasp2, Gprin3, Grb10, Gria2, Grik2,
Grik5, Grk6, Grn, Gspt2, Gtf2a1, Gtf2h2, Gtf2ird2, Gtf3c6, Guf1, Gusb, H2az1, Hace1, Hars2, Hdac1, Hdac2, Hdac6, Hdx, Heca, Hectd2, Hecw1, Herc3, Herpud2, Hexb, Hexim1, Hid1,
Hikeshi, Hint1, Hjurp, Hmg20a, Hmgb1, Hmgcll1, Hmgn1, Hmgn3, Hmgxb3, Hnrnpa0, Hnrnpd, Hnrnpdl, Hnrnph2, Hnrnpk, Hnrnpl, Hnrnpr, Hook1, Hook2, Hp1bp3, Hs3st5, Hsd17b11, Hsf2, Hspa13, Hspa2, Htatsf1,
Hyi, Hyls1, Ica1, Ica1l, Idh3a, Idh3g, Idnk, Ids, Ier5, Ifnar1, Ifngr1, Ifrd1, Igfbp4, Igsf10, Ik, Ikzf5, Il1r1, Il1rapl1, Il4i1, Ilk, Ing3, Inka2, Inpp4b, Ints13, Ints14,
Ints6l, Ipcef1, Iqgap2, Iqgap3, Ireb2, Isoc1, Ist1, Itgam, Itgav, Itgax, Itgb2l, Itm2c, Iws1, Jade3, Jakmip2, Jakmip3, Jarid2, Jazf1, Jph1, Jun, Kat2a, Katnbl1, Kazn, Kbtbd11, Kbtbd7,
Kcnb2, Kcnj3, Kcnk2, Kctd20, Kctd8, Kdm1a, Kdm1b, Kdm3a, Kdm4c, Kdm5a, Kdm5b, Khdrbs1, Kidins220, Kin, Klf13, Klhdc10, Klhdc2, Klhl12, Klhl15, Klhl24, Klhl29, Klhl42, Klhl8, Klhl9, Kmt5b,
Kpna3, Kptn, Krr1, L1cam, Lactb, Lad1, Lancl2, Laptm5, Larp7-ps, Lasp1, Lca5, Lcorl, Lemd3, Lgals3, Lgals8, Lgi1, Lgr4, Lgr5, Lhfpl2, Lig3, Lims1, Lin54, Lmnb1, Lnx1, Lnx2,
Lonrf2, Lpcat1, Lpl, Lrch2, Lrfn3, Lrig2, Lrp11, Lrp1b, Lrpap1, Lrrc3, Lrrc4, Lrrc40, Lrrc4c, Lrrc58, Lrrn1, Lrrn3, Lrrtm2, Lrrtm3, Lsamp, Luc7l3, Luzp2, Ly86, Lyn, Lypla1, Lysmd3,
Mab21l1, Macrod2, Maea, Maged1, Maged2, Magee1, Mageh1, Magi1, Magohb, Maml3, Man2a1, Maoa, Map2, Map2k1, Map3k1, Map3k2, Map3k4, Map3k5, Map3k7, Mapk1, Mapkapk5, Mapre1, Mapre3, Marchf5, Marchf6,
Marchf7, Marchf9, Marcks, Marcksl1, Mark3, Matk, Matr3, Mb21d2, Mbd5, Mblac2, Mbtd1, Mbtps2, Mcl1, Mctp1, Mcu, Mdm2, Me3, Med23, Med24, Med28, Med4, Mef2c, Meg3, Meis1, Metap1d,
Metap2, Mettl14, Mex3b, Mff, Mfn1, Mfsd11, Mga, Mgat2, Milr1, Minar1, Mindy3, Mir17hg, Mir670hg, Mknk1, Mkrn1, Mmadhc, Mmp16, Mocs2, Morc3, Morf4l1, Morf4l2, Morn4, Mpp2, Mpped2, Mrfap1,
Mri1, Mrln, Mrps9, Mrtfb, Msh3, Msrb2, Mta1, Mta2, Mterf3, Mtf2, Mtif2, Mtif3, Mtmr1, Mtmr11, Mtrex, Mturn, Muc15, Mvd, Mxi1, Myadm, Mycbp2, Myef2l, Myl6, Myo19, Myo1f,
Myo9a, Myt1, Myt1l, N4bp2l1, Naa16, Naa30, Naa40, Naca, Nalcn, Nampt, Nap1l2, Nap1l3, Nap1l5, Napg, Narf, Nav3, Nbdy, Nbea, Ncald, Ncan, Ncf2, Nckap1l, Nckap5l, Ncoa1, Ncoa2,
Ncoa6, Ncor1, Ndfip1, Ndufa1, Ndufab1, Ndufc2, Ndufs1, Necab1, Nedd4l, Nek6, Nexmif, Nf1, Nfe2l3, Nfia, Nfib, Nfix, Nfrkb, Nfxl1, Nfya, Nfyb, Nfyc, Nhlh2, Nifk, Nipa2, Nipal3,
Nkap, Nlgn1, Nmd3, Nol10, Nol4, Nol9, Nono, Nop56, Nop58, Nova1, Npat, Npm1, Nr2f1, Nr3c1, Nrarp, Nrg3, Nrip1, Nrip2, Nrxn1, Nsmaf, Nt5dc2, Ntf3, Nucks1, Nudt10, Numbl,
Nup133, Nup54, Nxf1, Nxn, Nxpe4, Nyap2, Oaz1, Obi1, Ogfr, Ola1, Onecut2, Orc2, Osbpl11, Osbpl3, Osbpl9, Osgin2, Otud1, Oxsr1, P4ha3, Pa2g4, Pabpc1, Pabpn1, Pacs1, Pag1, Paip1,
Pak1, Pak1ip1, Pak5, Pank3, Papss1, Pard6g, Parp12, Parp4, Parp8, Parva, Pask, Patl1, Pax6, Pcdh10, Pcdh8, Pcdhb16, Pcdhb17, Pcdhb18, Pcdhb19, Pcdhb20, Pcdhb22, Pcdhb3, Pcdhb4, Pcgf1, Pcgf3,
Pcgf6, Pclo, Pcna, Pcnx4, Pcsk7, Pde1c, Pde3a, Pde3b, Pdhb, Pdik1l, Pdk1, Pdss1, Pdss2, Peli1, Peli2, Pex5, Pex7, Pfkp, Pfpl, Pgap1, Pgap4, Pgrmc1, Phactr1, Phax, Phc1,
Phf10, Phf2, Phf20l1, Phf3, Phf6, Pias1, Pias2, Pigu, Pik3cd, Pik3r1, Pip5k1a, Pja1, Pkd2, Pkib, Plaa, Plag1, Plau, Plcl2, Plcxd1, Plek, Plekha1, Plekha5, Plin2, Plk2, Plk3,
Plod2, Plppr1, Plppr3, Plppr4, Plrg1, Plxna1, Plxna2, Pmm2, Pms1, Pnma3, Pnn, Pnpla8, Pnpt1, Pogz, Polr1d, Polr2a, Polr2b, Polr2d, Polr3a, Pou6f1, Ppfia2, Ppfia3, Ppia, Ppil3, Ppl,
Ppm1g, Ppox, Ppp1ca, Ppp1cb, Ppp1r12a, Ppp1r14c, Ppp1r15b, Ppp1r21, Ppp1r26, Ppp1r8, Ppp2cb, Ppp2r2a, Ppp2r2d, Ppp3cb, Ppp4r1, Ppp4r2, Ppp4r3a, Ppp4r3b, Ppp6c, Ppp6r3, Prdm11, Prdm5, Prdm8, Prelid3b, Prkacb,
Prkce, Prkci, Prkx, Prmt1, Prmt2, Prmt9, Prom1, Prox1, Prpf18, Prpf40a, Prpf4b, Prps1, Prpsap1, Prpsap2, Prr16, Prr22, Prr3, Prrc1, Prrg3, Psen1, Psma5, Psmb3, Psmc2, Psmd14, Psmd6,
Psme1, Psme2, Psme3, Pspc1, Ptbp2, Ptbp3, Ptpa, Ptpn3, Ptprc, Ptprg, Pum2, Purb, Pwp1, Pxn, Qsox1, Qtrt2, R3hcc1l, Rab11a, Rab12, Rab15, Rab18, Rab22a, Rab23, Rab27a, Rab28,
Rab35, Rab3gap1, Rab3ip, Rab5b, Rab8a, Rab9b, Rabgap1, Rabgap1l, Rabggtb, Rac1, Rack1, Rad17, Rad21, Radil, Rag1, Ralbp1, Ralgps1, Ralyl, Ranbp17, Rap1b, Rapgef1, Rapgef2, Rapgef4, Rasa1, Rasa4,
Rasgef1a, Rbbp8, Rbbp9, Rbm18, Rbm26, Rbm27, Rbm28, Rbm3, Rbm7, Rbm8a2, Rbmxl1, Rbsn, Rbx1, Rc3h1, Rc3h2, Rcor3, Rdx, Relch, Reln, Rem2, Resf1, Rev3l, Rfx7, Rgs17, Rgs19,
Rgs9, Rhof, Ric1, Rims2, Rims3, Riok1, Riok3, Ripk2, Rit2, Rlf, Rmnd5b, Rnaseh2b, Rnd3, Rnf10, Rnf103, Rnf11, Rnf128, Rnf138rt1, Rnf141, Rnf144b, Rnf168, Rnf169, Rnf2, Rnf217, Rnf220,
Rnf38, Rnf39, Rnmt, Rnpep, Rnps1, Robo1, Rock1, Rpf1, Rpl13, Rpl14, Rpl15, Rpl17, Rpl22l1, Rpl23, Rpl23a, Rpl24, Rpl29, Rpl30, Rpl32, Rpl34, Rpl35a, Rpl37a, Rpl39, Rpl4, Rpl5,
Rpl6, Rpl7, Rpl7a, Rpl9, Rplp0, Rprm, Rps11, Rps14, Rps17, Rps18, Rps2, Rps20, Rps23, Rps24, Rps25, Rps3, Rps4x, Rps6ka3, Rps6ka6, Rps7, Rps8, Rpsa, Rraga, Rrp15, Rsbn1l,
Rsf1, Rsl24d1, Rsrc1, Rtf1, Rtl1, Rtl8a, Rtl9, Rtn1, Rufy1, Rundc3b, Runx1t1, Rybp, Ryr2, Ryr3, S100a4, Samd14, Samsn1, Samtor, Sap18, Sap30, Sap30bp, Sar1a, Sat1, Satb1, Satb2,
Sbf2, Scai, Scamp1, Scaper, Scg5, Scn11a, Scn2a, Scrn1, Scyl2, Sdad1, Sdc2, Sdk1, Sec23b, Sec23ip, Sec31b, Sec61a2, Sema3a, Sema5a, Sema6a, Senp6, Senp7, Sephs1, Serbp1, Serinc1, Serinc5,
Serp2, Serpinb2, Serping1, Sertad2, Set, Setbp1, Setd3, Setx, Sez6, Sf3a3, Sfmbt1, Sfr1, Sfrp4, Sft2d1, Sfxn1, Sgcb, Sgip1, Sgo1, Sh2b2, Sh2d3c, Sh3bgr, Sh3bp5, Sh3yl1, Shoc2, Shprh,
Sirt6, Slamf8, Slbp, Slc11a1, Slc11a2, Slc16a14, Slc24a3, Slc25a16, Slc25a27, Slc25a36, Slc25a38, Slc25a46, Slc2a9, Slc30a4, Slc30a7, Slc30a9, Slc35f3, Slc39a6, Slc41a2, Slc44a5, Slc4a3, Slc4a7, Slc60a1, Slc6a15, Slc8a3,
Slc9a9, Slit3, Slitrk1, Slitrk2, Slitrk3, Slitrk4, Slitrk5, Slk, Smad1, Smad4, Smarca1, Smarca5, Smarcad1, Smarcb1, Smc3, Smc4, Smc5, Smc6, Smim10l2a, Smim18, Smoc1, Smpd2, Sms, Smu1, Smurf1,
Smyd2, Snca, Snhg11, Snhg15, Snhg6, Snrnp70, Snrpc, Snrpe, Snx11, Snx12, Snx17, Snx2, Snx22, Snx24, Snx4, Sobp, Socs4, Sorbs2, Sox4, Sp3, Spag6l, Spast, Spata7, Spats2, Spon1,
Spopl, Sppl3, Spred3, Sprn, Spryd7, Sqor, Sqstm1, Srd5a3, Srpk2, Srrd, Srsf11, Srsf12, Srsf3, Srsf6, Ss18, Ssb, Ssbp3, Ssr2, Ssr4, Sstr3, Ssx2ip, St14, St6galnac4, St8sia3, Stag2,
Stam, Stam2, Stard7, Stat3, Stat5b, Stau1, Stk3, Strada, Stradb, Strbp, Strip1, Strn4, Stx12, Stx6, Stx7, Stxbp5, Styk1, Sub1, Sult4a1, Sumo1, Sumo3, Sv2b, Svop, Syn1, Syn2,
Syncrip, Syndig1l, Syngr3, Synpr, Syp, Syt1, Syt13, Syt16, Syt5, Tada2b, Taf11, Taf2, Taf5, Taf9, Taf9b, Tafa5, Tagap, Tank, Tap2, Tapbpl, Tapt1, Tatdn2, Tbc1d12, Tbc1d16, Tbc1d20,
Tbc1d22b, Tbc1d31, Tbca, Tbr1, Tbrg1, Tcaf1, Tceal1, Tceal3, Tceal5, Tceal8, Tceal9, Tcerg1, Tcf25, Tcf4, Tcp1, Tenm2, Tent4b, Tet1, Tet2, Tfcp2, Tgfb3, Tgm5, Thoc2l, Thrap3, Thumpd1,
Tial1, Tiam2, Tigd2, Timm44, Timp1, Tiprl, Tlcd5, Tlr2, Tlr7, Tm2d1, Tm9sf2, Tmc3, Tmcc1, Tmem126a, Tmem131l, Tmem132c, Tmem132e, Tmem161b, Tmem169, Tmem170b, Tmem183a, Tmem263, Tmem50a, Tmem67, Tmem68,
Tmem86b, Tmem87b, Tmod1, Tmsb10, Tmsb4x, Tmtc2, Tmtc3, Tmx1, Tmx3, Tmx4, Tnc, Tnfaip3, Tnfaip8l1, Tnfsf9, Tnik, Top1, Top2b, Topors, Tpbg, Tpcn2, Tpi1, Tpm1, Tpp2, Tpx2, Tra2b,
Trappc11, Trappc6b, Trem2, Trerf1, Trhde, Trim13, Trim32, Trim33, Trim46, Trim66, Trip12, Trip4, Trnau1ap, Tro, Trpc6, Trpv2, Tsc22d2, Tsg101, Tsga10, Tsn, Tsnax, Tspan7, Tspyl1, Ttc13, Ttc28,
Ttc39c, Ttc7b, Ttc9b, Ttll1, Ttpal, Tuba1a, Tubb2a, Tubgcp5, Tunar, Tusc3, Tut7, Twf1, Tyrobp, U2surp, Uba2, Uba3, Uba5, Uba52, Ubb, Ube2b, Ube2e3, Ube2g1, Ube2h, Ube2o, Ube2s,
Ubl4a, Ubqln2, Ubr3, Ubxn7, Ugcg, Ulk2, Unc13c, Uncx, Urb1, Usp11, Usp12, Usp22, Usp25, Usp34, Usp42, Usp48, Ust, Utrn, Vamp2, Vapa, Vat1l, Vdac2, Vdac3, Vegfa, Vegfc,
Vezt, Vma21, Vma22, Vps26a, Vps36, Vps37a, Vps37d, Vps4a, Vps50, Vps54, Vwa5b2, Wasf1, Washc5, Wdfy1, Wdr1, Wdr37, Wdr43, Wdr44, Wdr45, Wdr45b, Wdr5, Wdr59, Wdr6, Wdsub1, Wrnip1,
Wsb1, Wtap, Wtip, Xiap, Xkr4, Xkr6, Xpnpep1, Xrn1, Xrn2, Ybx1, Yeats4, Yipf2, Ythdc2, Ythdf3, Ywhab, Ywhae, Yy2, Zbed4, Zbtb10, Zbtb33, Zbtb34, Zbtb6, Zbtb8b, Zc2hc1a, Zc3h13,
Zc3h7a, Zc3h7b, Zc3hav1, Zc4h2, Zcchc12, Zcchc14, Zcchc2, Zcchc8, Zdhhc13, Zdhhc16, Zdhhc17, Zeb1, Zfand2a, Zfand6, Zfp28, Zfp37, Zfp62, Zfp90, Zfp92, Zfpm2, Zfr, Zfx, Zgrf1, Zhx1, Zic3,
Zic5, Zkscan1, Zmym2, Zmym4, Zmym5, Zmynd11, Zranb1, Zrsr2-ps1, Zscan18, Zscan21, Zswim4, Zw10

Gene list: Up-regulated Genes In Cerebellum Of 10 Mon HD Q175 Mice Vs Q20 GSE73468
Study: GSE73468
